# CPC005 HA1E 24H-rhodomyrtoxin b-10.0

Organism: Homo sapiens
Source: Enrichr library LINCS L1000 Chem Pert
Set type: genes differentially expressed after treatment with a drug or compound
Resource: https://clue.io/

Up-regulated or higher (134):
- ABCA1 (ATP binding cassette subfamily A member 1)
- ABCD3 (ATP binding cassette subfamily D member 3)
- ADAMTS7 (ADAM metallopeptidase with thrombospondin type 1 motif 7)
- ADH5 (alcohol dehydrogenase 5 (class III), chi polypeptide)
- AFF1 (ALF transcription elongation factor 1)
- AGER (advanced glycosylation end-product specific receptor)
- AKR1C2 (aldo-keto reductase family 1 member C2)
- ALMS1 (ALMS1 centrosome and basal body associated protein)
- ALOX5AP (arachidonate 5-lipoxygenase activating protein)
- ANP32A (acidic nuclear phosphoprotein 32 family member A)
- APEH (acylaminoacyl-peptide hydrolase)
- APOE (apolipoprotein E)
- ARHGAP33 (Rho GTPase activating protein 33)
- ARHGAP35 (Rho GTPase activating protein 35)
- ARID5A (AT-rich interaction domain 5A)
- ASB4 (ankyrin repeat and SOCS box containing 4)
- ASRGL1 (asparaginase and isoaspartyl peptidase 1)
- BTF3P11 (basic transcription factor 3 pseudogene 11)
- C2CD5 (C2 calcium dependent domain containing 5)
- C5 (complement C5)
- CALU (calumenin)
- CAMSAP2 (calmodulin regulated spectrin associated protein family member 2)
- CAPN7 (calpain 7)
- CAV2 (caveolin 2)
- CAV3 (caveolin 3)
- CBFA2T2 (CBFA2/RUNX1 partner transcriptional co-repressor 2)
- CBLL1 (Cbl proto-oncogene like 1)
- CCDC144A (coiled-coil domain containing 144A)
- CCL25 (C-C motif chemokine ligand 25)
- CCP110 (centriolar coiled-coil protein 110)
- CCT6A (chaperonin containing TCP1 subunit 6A)
- CDH3 (cadherin 3)
- CDHR1 (cadherin related family member 1)
- CDK4 (cyclin dependent kinase 4)
- CELSR3 (cadherin EGF LAG seven-pass G-type receptor 3)
- CEP76 (centrosomal protein 76)
- CHRDL1 (chordin like 1)
- COL1A1 (collagen type I alpha 1 chain)
- CPA4 (carboxypeptidase A4)
- CPD (carboxypeptidase D)
- CPED1 (cadherin like and PC-esterase domain containing 1)
- CSHL1 (chorionic somatomammotropin hormone like 1)
- CTF1 (cardiotrophin 1)
- CTSB (cathepsin B)
- CTTN (cortactin)
- CYP2W1 (cytochrome P450 family 2 subfamily W member 1)
- DCAF10 (DDB1 and CUL4 associated factor 10)
- DNAH9 (dynein axonemal heavy chain 9)
- DNMT3L (DNA methyltransferase 3 like)
- DRD2 (dopamine receptor D2)
- DSC2 (desmocollin 2)
- DSE (dermatan sulfate epimerase)
- DSG2 (desmoglein 2)
- DTL (denticleless E3 ubiquitin protein ligase adapter)
- DYNC2LI1 (dynein cytoplasmic 2 light intermediate chain 1)
- EDA (ectodysplasin A)
- EN1 (engrailed homeobox 1)
- EPN2 (epsin 2)
- ERLIN1 (ER lipid raft associated 1)
- FCGR2A (Fc gamma receptor IIa)
- FNDC3B (fibronectin type III domain containing 3B)
- FSCN1 (fascin actin-bundling protein 1)
- FUS (FUS DNA/RNA binding protein)
- GCFC2 (GC-rich sequence DNA-binding factor 2)
- GDI2 (GDP dissociation inhibitor 2)
- GJA9 (gap junction protein alpha 9)
- GRM4 (glutamate metabotropic receptor 4)
- GTSE1 (G2 and S-phase expressed 1)
- HDAC6 (histone deacetylase 6)
- HK1 (hexokinase 1)
- HNRNPA3 (heterogeneous nuclear ribonucleoprotein A3)
- HSD17B11 (hydroxysteroid 17-beta dehydrogenase 11)
- HUS1 (HUS1 checkpoint clamp component)
- INVS (inversin)
- ITGA8 (integrin subunit alpha 8)
- ITGBL1 (integrin subunit beta like 1)
- ITPR2 (inositol 1,4,5-trisphosphate receptor type 2)
- JUN (Jun proto-oncogene, AP-1 transcription factor subunit)
- KAZALD1 (Kazal type serine peptidase inhibitor domain 1)
- KAZN (kazrin, periplakin interacting protein)
- MAPRE3 (microtubule associated protein RP/EB family member 3)
- NAXD (NAD(P)HX dehydratase)
- NOTCH1 (notch receptor 1)
- NQO2 (N-ribosyldihydronicotinamide:quinone dehydrogenase 2)
- NR0B1 (nuclear receptor subfamily 0 group B member 1)
- NR0B2 (nuclear receptor subfamily 0 group B member 2)
- OR10J1 (olfactory receptor family 10 subfamily J member 1)
- PACC1 (proton activated chloride channel 1)
- PKP3 (plakophilin 3)
- PLPBP (pyridoxal phosphate binding protein)
- PLS1 (plastin 1)
- PLSCR2 (phospholipid scramblase 2)
- PLXDC1 (plexin domain containing 1)
- PLXNA1 (plexin A1)
- POLE2 (DNA polymerase epsilon 2, accessory subunit)
- PPP1CA (protein phosphatase 1 catalytic subunit alpha)
- PRKAG2 (protein kinase AMP-activated non-catalytic subunit gamma 2)
- PRNP (prion protein (Kanno blood group))
- PRPH (peripherin)
- PRX (periaxin)
- PTGES (prostaglandin E synthase)
- RBKS (ribokinase)
- RBM15B (RNA binding motif protein 15B)
- RFPL2 (ret finger protein like 2)
- RFX1 (regulatory factor X1)
- RHOV (ras homolog family member V)
- RIMS2 (regulating synaptic membrane exocytosis 2)
- RNF34 (ring finger protein 34)
- RPL18 (ribosomal protein L18)
- RPS6 (ribosomal protein S6)
- SDHAF3 (succinate dehydrogenase complex assembly factor 3)
- SLC29A1 (solute carrier family 29 member 1 (Augustine blood group))
- SMC1A (structural maintenance of chromosomes 1A)
- SMYD3 (SET and MYND domain containing 3)
- SNCA (synuclein alpha)
- SOD2 (superoxide dismutase 2)
- SSTR3 (somatostatin receptor 3)
- STK17A (serine/threonine kinase 17a)
- SYNGR3 (synaptogyrin 3)
- TAPBPL (TAP binding protein like)
- TAX1BP1 (Tax1 binding protein 1)
- TBC1D1 (TBC1 domain family member 1)
- TCF12 (transcription factor 12)
- TCP10L3 (t-complex 10 like 3 (pseudogene))
- TG (thyroglobulin)
- THAP11 (THAP domain containing 11)
- TJP1 (tight junction protein 1)
- TNK2 (tyrosine kinase non receptor 2)
- TRIM13 (tripartite motif containing 13)
- UBL4A (ubiquitin like 4A)
- WNT6 (Wnt family member 6)
- ZNF821 (zinc finger protein 821)
- ZSCAN32 (zinc finger and SCAN domain containing 32)
- ZWINT (ZW10 interacting kinetochore protein)

Down-regulated or lower (152):
AASS, ABCG1, ACAA2, ACTR5, ADAM3A, ADCK2, ADCY2, ADSL, AHSA1, AICDA, AKT1, ALPL, ANGPT2, ANKRA2, ANXA10, ANXA11, AP3D1, APC2, APMAP, APPBP2, ARHGAP11A, ARHGAP35, ARID5B, ARMC9, ASIC2,
ATF4, ATP2C1, ATP6V0E1, BABAM2, BBS4, BBX, BCLAF1, BLVRA, BTD, C11orf71, C6orf62, CACNB1, CADM4, CALR, CALU, CAMK1G, CCDC59, CCDC81, CCNF, CD28, CD36, CD7, CDC14B, CDC16, CDKL5,
CDKN2D, CEP135, CEP85, CHD7, CHRNA4, CIZ1, CLSTN1, COCH, COL10A1, COL8A1, COPZ1, COPZ2, COX5A, CPNE6, CPS1, CYP2A6, DAXX, DDX3X, DEPDC5, DHRS2, DKC1, DNAJC1, DNAJC22, DNPH1, DRAM1,
DRD1, DSCR4, DUSP22, EDDM3B, EEF1D, EHMT1, EIF3M, EIF4A1, ENPP1, ESRRA, ETF1, EVA1B, FGA, FLAD1, GADD45B, GET1, GFI1B, GPR88, GPSM3, GRN, H2BC4, H4C4, HCN2, HKDC1, HLA-DRA,
HOMER2, HROB, IDH3G, INKA2, KCTD5, KIFBP, KNOP1, LDLRAD4, LRRC14, LYRM1, MAPKAPK2, MUC1, NALF2, NCK2, NOLC1, NPR2, NQO1, NR2C2, NR2E1, NUP133, NUS1P3, ODR4, OGFRL1, OXCT1, P4HA2,
PIGF, PNMA2, POLG2, POP4, PRCP, PTPN21, PUS7L, PXN, RECK, RFNG, RGS2, RPN1, SLC2A6, SLC37A4, SLC5A6, SMC4, SPAG7, STAMBP, STAT5B, TMCO1, TMED10, TMEM230, TMEM268, TP53BP1, XBP1,
ZNF10, ZNF79
